Organism: Homo sapiens
Source: Harmonizome dataset LINCS L1000 CMAP Signatures of Differentially Expressed Genes for Small Molecules
Set type: small molecule perturbation
Association: gene-small molecule associations by differential expression of gene following small molecule perturbation
Measurement: gene expression by L1000 assay

Increased expression (39):
- 1060P11.3
- AKR1C1 (aldo-keto reductase family 1 member C1)
- AKR1C3 (aldo-keto reductase family 1 member C3)
- BEX1 (brain expressed X-linked 1)
- BHLHE41 (basic helix-loop-helix family member e41)
- CCND1 (cyclin D1)
- CES1 (carboxylesterase 1)
- CHGB (chromogranin B)
- COL1A1 (collagen type I alpha 1 chain)
- CSTA (cystatin A)
- CTTN (cortactin)
- DDC (dopa decarboxylase)
- DUSP2 (dual specificity phosphatase 2)
- FOLR1 (folate receptor alpha)
- GAA (alpha glucosidase)
- GCH1 (GTP cyclohydrolase 1)
- GDF15 (growth differentiation factor 15)
- GNAS (GNAS complex locus)
- HACD1 (3-hydroxyacyl-CoA dehydratase 1)
- IRS2 (insulin receptor substrate 2)
- KRT81 (keratin 81)
- LEF1 (lymphoid enhancer binding factor 1)
- LGR5 (leucine rich repeat containing G protein-coupled receptor 5)
- LOC283683 (uncharacterized LOC283683)
- MAGEA3 (MAGE family member A3)
- MAGEA6 (MAGE family member A6)
- MUC1 (mucin 1, cell surface associated)
- NNMT (nicotinamide N-methyltransferase)
- NR4A3 (nuclear receptor subfamily 4 group A member 3)
- NTS (neurotensin)
- PAN2 (poly(A) specific ribonuclease subunit PAN2)
- RGS2 (regulator of G protein signaling 2)
- SERPINA1 (serpin family A member 1)
- SIK1 (salt inducible kinase 1)
- SQOR (sulfide quinone oxidoreductase)
- SRGN (serglycin)
- STX1A (syntaxin 1A)
- SYT1 (synaptotagmin 1)
- TERT (telomerase reverse transcriptase)

Decreased expression (31):
SRP72 CTBP2 SLC6A8 KRAS EGLN3 RFC2 PDHX MBP ARMCX2 NTRK2 HAT1 QKI AMMECR1 ADH5 LYPLA1 SFRP1 LRIG1 CXCL14 S100A2 AK4 IL32 CELF2 POLR1D DNM1L DCLK1
RNASE1 PIP SCUBE2 NIBAN1 ZC3H15 CALM1

Gene list: BRD-K60866521_idelalisib_HA1E_24_h_1.11_um
